LJP006 PC3 24H-AZD-7762-10
Homo sapiens, Enrichr library LINCS L1000 Chem Pert

Set type: genes differentially expressed after treatment with a drug or compound
Resource: https://clue.io/

Up-regulated or higher (74):
ABAT, ACSL1, ADIPOQ, AGR2, ALDH2, ASNS, ATP9A, BAZ2B, BECN1, CDKN1C, CFB, CFI, CIDEC, CLU, COBL, COL5A2, CPE, CPM, CSGALNACT1, CST3, ERBB3, GATA3, GBP2, GRIA2, H1-2,
H2AC6, H2BC12L, H2BC21, H2BC5, H2BC8, H2BC9, HCP5, ICA1, IFITM1, IGFBP2, LAMA4, LEPROT, LGALS8, LRRC17, MAGED2, MECOM, MGP, MINDY1, MPPED2, MYB, NEDD9, NID2, NNMT, NR3C1, PDE4D,
PIK3C2B, PLA2G2A, PLIN1, PRUNE1, PTGER3, RELB, RFX5, RGS5, SAT1, SCG5, SERPINA1, SERPINA3, SERPINF1, SFRP1, SFRP4, SIDT2, SNHG32, STC2, SYNGR3, TFF3, TMT1A, TNFSF10, TSPAN8, TXNIP

Down-regulated or lower (58):
ADM, ATAD2, CA2, CD24, CDC25A, CDC6, CHEK1, CRABP2, CSTA, DKK1, DNAJC9, DPYSL2, DUSP5, ECM1, ENO1, FABP5, FGFBP1, FLNA, FN1, FOSL1, FOXM1, GINS2, HPGD, HS3ST1, IL13RA2,
KCTD12, KIF23, KPNA2, KRT14, KRT5, KRT6B, MAGEA3, MAGEA6, MAP1B, MCM10, MCM5, MYBL1, NFATC3, PBK, PHLDA2, POLE2, RAD51AP1, S100A2, S100A7, S100A8, S100A9, SDC1, SERPINB2, SFN, SNAP25,
SPRR1A, SPRR1B, SPRR3, TFRC, TMEM45A, TUBB2A, TUBB6, WNT5A
